# CPC006 VCAP 6H-ci 976-80.0

Organism: Homo sapiens
Source: Enrichr library LINCS L1000 Chem Pert
Set type: genes differentially expressed after treatment with a drug or compound
Resource: https://clue.io/

Up-regulated or higher (33):
- APOBR (apolipoprotein B receptor)
- AURKA (aurora kinase A)
- BTBD3 (BTB domain containing 3)
- CCDC40 (coiled-coil domain 40 molecular ruler complex subunit)
- CCDC81 (coiled-coil domain containing 81)
- CEP104 (centrosomal protein 104)
- COL4A3 (collagen type IV alpha 3 chain)
- CSK (C-terminal Src kinase)
- DCPS (decapping enzyme, scavenger)
- DYRK1B (dual specificity tyrosine phosphorylation regulated kinase 1B)
- EIF1AX (eukaryotic translation initiation factor 1A X-linked)
- FZD1 (frizzled class receptor 1)
- GAS8-AS1 (GAS8 antisense RNA 1)
- GZMK (granzyme K)
- HFE (homeostatic iron regulator)
- HHLA1 (HHLA1 neighbor of OC90)
- KCND3 (potassium voltage-gated channel subfamily D member 3)
- LMX1B (LIM homeobox transcription factor 1 beta)
- MAP2K2 (mitogen-activated protein kinase kinase 2)
- MELK (maternal embryonic leucine zipper kinase)
- MLEC (malectin)
- MTMR7 (myotubularin related protein 7)
- NCR3 (natural cytotoxicity triggering receptor 3)
- NPAS1 (neuronal PAS domain protein 1)
- NR2E3 (nuclear receptor subfamily 2 group E member 3)
- POLE2 (DNA polymerase epsilon 2, accessory subunit)
- PRDM16 (PR/SET domain 16)
- PVALB (parvalbumin)
- PVR (PVR cell adhesion molecule)
- SULT1E1 (sulfotransferase family 1E member 1)
- TMEM132A (transmembrane protein 132A)
- ZNF148 (zinc finger protein 148)
- ZNF287 (zinc finger protein 287)

Down-regulated or lower (37):
- ATXN1 (ataxin 1)
- HNRNPH2 (heterogeneous nuclear ribonucleoprotein H2)
- VAT1 (vesicle amine transport 1)
- HDGFL3 (HDGF like 3)
- AMZ2 (archaelysin family metallopeptidase 2)
- RREB1 (ras responsive element binding protein 1)
- PPP1R14B (protein phosphatase 1 regulatory inhibitor subunit 14B)
- NAXD (NAD(P)HX dehydratase)
- RPA1 (replication protein A1)
- CACYBP (calcyclin binding protein)
- CLTA (clathrin light chain A)
- ARHGAP35 (Rho GTPase activating protein 35)
- GPX1 (glutathione peroxidase 1)
- KEAP1 (kelch like ECH associated protein 1)
- CLPX (caseinolytic mitochondrial matrix peptidase chaperone subunit X)
- SYT11 (synaptotagmin 11)
- SLC25A46 (solute carrier family 25 member 46)
- ARHGAP28 (Rho GTPase activating protein 28)
- DHX38 (DEAH-box helicase 38)
- ATG13 (autophagy related 13)
- NOTCH1 (notch receptor 1)
- REEP4 (receptor accessory protein 4)
- SERPINB13 (serpin family B member 13)
- CA12 (carbonic anhydrase 12)
- FKBP4 (FKBP prolyl isomerase 4)
- LHX1 (LIM homeobox 1)
- STUB1 (STIP1 homology and U-box containing protein 1)
- NPEPL1 (aminopeptidase like 1)
- CDH4 (cadherin 4)
- ANPEP (alanyl aminopeptidase, membrane)
- MYC (MYC proto-oncogene, bHLH transcription factor)
- SERPINA6 (serpin family A member 6)
- CD4 (CD4 molecule)
- EP400 (E1A binding protein p400)
- FHL2 (four and a half LIM domains 2)
- ABCE1 (ATP binding cassette subfamily E member 1)
- KCNS3 (potassium voltage-gated channel modifier subfamily S member 3)
